Gene list: Mll-Af4 Binds Bcl-2 H3K27 GSE85988 2
Species: Homo sapiens
Database: Enrichr library RNAseq Automatic GEO Signatures Human
Study: GSE85988
Set type: genes differentially expressed between conditions of a GEO RNA-seq study

Up-regulated or higher (250):
CHAF1B, CADPS2, BNIP3P38, RMND1, SLC22A16, RASL11B, GMDS, AC006539.3, BNIP3P11, LANCL2, C12orf75, RP11-159H10.4, GYG1, MPHOSPH6, ZDHHC14, KRT8P39, RP1-131F15.2, GTF2H3, PRSS57, PDSS1, PLLP, CTD-2010I16.1, PLEKHA8, ORC6, LDC1P,
NUP58, MNAT1, CDH2, ADAT2, IGHV4-31, NASP, CAMKMT, SERTAD2, WT1, RP11-406H23.5, PCED1B, TMEM62, TMEM237, SUMO2P16, PTP4A3, IVD, GOLGA2P5, EIF2S3, NBPF20, GDF6, P2RY1, DPP10, KLHL23, HIP1R, UBE2G2,
ZNF441, POPDC1, ASMTL, PTCH2, RPS6KL1, SIRAL2, FARSB, EOGT, SAAL1, TUBB8P1, SLC25A4, CSAD, DNAJB8, POLA1, PPEF2, MTUS1, HELLS, TUBB2A, RP11-46I1.2, EEF1B2P3, AC003989.4, RP11-746P2.3, MCMDC2, TXNDC16, HTR2B,
SH3D19, MND1, GHRL, RPL36A, MCM8, GINS4, TUBGCP5, PEG10, KIAA0825, ST7, SEM1, MRPS15, CHCHD6, ZNF669, AC005682.6, GBP1, LRFN2, SGPP2, VASH2, NUP210L, TTC21B, KDM3A, GFOD1, TEX15, HS3ST3B1,
CEP68, CDC6, ATP1A3, VWA8, OGN, PPIHP1, GGA2, F2RL3, PCNPP5, FNDC9, CHD1L, ABHD11, ANGPTL2, ZNF804A, NPL, LRPPRC, NSFP1, FERMT1, INVS, RBSN, RALGPS1, RP11-697N18.3, SPDYE2, ATXN10, LIAS,
RPS3P7, LRRC14B, TMEM38B, FBXO6, TMEM243, BNIP3P41, GRIK1, MTSS1, C22orf15, CH507-42P11.8, SIL1, PPME1, MSH3, EIF3I, ZNF160, NDUFAF6, JUN, SLX4IP, PDIA5, RRAGD, FGF5, GLDC, CENPP, STOM, RP3-415N12.1,
CDC27P1, STRIP2, GALNT14, GRHL1, COL10A1, RPL21, ANO5, RFC2, PDCD1LG2, HLA-DOB, GPI, EMC3-AS1, CDKAL1, QRSL1, PSMC1P1, SPTBN2, PNPT1, GJA1, PCLAF, ME3, CHN1, RYR3, RP11-293A21.2, EXOSC7, ARRDC3,
NBPF8, XYLB, TTF2, GPR65, COX6C, DPH6, ARSB, RP11-371A22.1, NOM1, RP11-18B3.2, GCDH, PRH2, TENM3, GPHRA, RP11-812I20.2, ASPN, DENND2B, RP1-37M3.8, AFG2A, THUMPD2, AC243790.1, NFIB, CORO2B, AC097721.1, MAPK12,
ZBTB21, CYCS, IMMP2L, SEPTIN7P1, PDIA3, ADAMTS1, MAPK6P3, NIP7P3, NDUFA10, UQCRB, NDUFAF2, ARRDC4, DNAJB11, RP11-631M21.7, RAD54L, BDH1, PALS2, RND3, ATG10, EML5, DYM, SPIDR, AP000347.4, WRN, ZNF682,
ALDH5A1, ZNF101, CHP1, CCNE2, KCNS2, TARS2, RP11-632K20.7, CENPU, OMD, PDK1, PDZK1, ADAT1, DHX35, PTPRE, FOCAD, CDC42BPA, RP13-15M17.1, SERINC2, ADGRA3, BNIP3P17, SVIP, FANCD2, PRIM2, NDUFAF5, RABGGTB

Down-regulated or lower (250):
UNC5B, AC006509.7, RASD2, RCOR1, CLIP2, KLF15, FAM110A, DUSP22, MSL3B, PDGFA, LGALS1, GATAD2B, SNX8, KLF3, PPP1R16B, LMO2, GJB2, MCU, IFNGR2, HMOX1, MEF2A, ADGRE5, CYTIP, KCTD21, MEN1,
BCL9L, SYNJ2, NFATC1, RIMS3, BHLHE41, TUBA8, KIAA0232, ARFGAP3, HECA, PGM2, ATF7IP, LPAR1, PRRG3, XIRP1, HAPLN3, KIF21B, ADPRHL1, PCDHGA11, RP11-572P18.1, ZFP36L1, TPBG, SGK1, SLAMF1, ABR, AGPAT4,
PER3, RASA3, GARRE1, HS6ST1, EDA, CRY1, ARID5B, ARL2BP, CALCOCO1, RXRA, ABHD4, CAMK2B, CRMP1, PHETA1, SLC35E2B, CYTH3, AC073055.2, AHNAK, RANBP9, AGO2, ADARB2, KLF9, RP11-75L1.2, SDC3, PALM2AKAP2,
TGFB1, ADARB1, NTRK1, PLXNA1, MGAT4A, TOR4A, LRP1, LASP1, NOVA2, MED13L, ADCY6, PRPF40B, FBXW11, FOXP4, CAMKK1, SRC, POU3F2, GATA3, CYFIP1, HLX, H2AC15, RP11-466H18.1, NDRG1, SH2B3, GNG2,
WBP1L, POU3F3, STK10, TMEM221, SNX10, TMBIM1, EYA4, HPCAL1, BTBD7, PTPRJ, IPCEF1, PALLD, SORCS2, PIK3C2B, FMNL3, SNX30, PIP5K1C, UGT3A2, PHOSPHO1, SH3PXD2B, ZSWIM6, MAP3K1, SLC12A6, CHST11, LARP4B,
TNS3, CHN2, HEG1, ETV6, SH3BP4, DUSP8P5, TRIB2, ITGB8, GPT2, RAP2A, CYRIA, ITPKB, ANGPT4, CCDC92, DOK2, ELMO2, BIN2, SP8, STARD13, PPARD, FZD8, AFTPH, HIP1, PHLDA1, NFATC2,
MPC1, IRAK2, TNFRSF1A, YPEL2, CALHM2, SESN1, TBC1D16, GIMAP8, SLC44A2, PSD2, H2AJ, NR4A2, PSAP, HVCN1, UBE2F, ANKRD11, SLC13A5, RP11-69H7.2, GAS7, CAPG, NRXN3, SOCS3, PIGY, SH3PXD2A, CAMSAP2,
ACKR4, CD99, CCPG1, DLX3, SIRPA, CDC42EP4, DOCK10, RAB17, PECAM1, RARG, MFAP3L, CREB3L2, VSIR, TMEM184B, CARS1, PTGS1, MBOAT1, USP32, KRT8P42, SAMD11, ZFYVE21, NECTIN3, APBA3, UBA5, SLC7A7,
DUSP8, CD9, SNX33, ADAMTSL2, SECISBP2L, OTUD1, PSD3, RGS3, EDEM1, TWSG1, RIPK3, PTPN12, NFATC3, ZER1, CNOT1, PREX2, VCAN, PDPK1, ZCCHC14, AHDC1, ITGB5, RAB40C, HTRA3, CENPA, ATP10A,
KSR1, HSPB7, ZMYND10, PIK3R5, PCDHGA12, TCF7L2, LRATD2, MEX3A, CBL, EMP1, SCIMP, FBXO39, CFAP97D1, KIAA0513, CIITA, FZD1, DHRS3, RGS1, SLC6A9, MAML3, ABI3, GOLGA7, DCHS2, CSPG4P13, TLE3
